sirolimus-6167
Homo sapiens, Harmonizome dataset CMAP Signatures of Differentially Expressed Genes for Small Molecules

Set type: small molecule perturbation
Association: gene-small molecule associations by differential expression of gene following small molecule perturbation
Measurement: gene expression by microarray

Increased expression (96):
ACTN2, ACTN3, APOBEC3G, ASIC4, BAZ2A, BCL2L1, BIN1, BTRC, CACNB1, CACNB3, CCNP, CCSER2, CDK10, CHERP, CHRNA2, COBLL1, COL10A1, CTSF, DCAF17, DLG3, DLGAP2, EFNA3, ENPP1, F5, FARP2,
FCAR, FGF9, FGFR1, FSHB, FZR1, GAL, GALNT10, GAS1, GFRA1, GLRA1, GNL3LP1, GPM6B, H4C5, HHLA1, HOXA4, HOXB5, ING1, ITPR2, KIF3C, KSR1, MAGEH1, MDFI, MED25, MERTK, MR1,
MSR1, MYH14, NAB1, NF1, NIPAL2, NOD2, NPPA, P2RX5, PAX4, PDE10A, PLSCR3, PLXNB3, PMEL, PPIC, PRSS53, PTCRA, PTPRN2, RAB13, RASGRP2, REC8, RFPL1, RPRM, RPS4Y1, RTEL1, SCN1B,
SCN5A, SEC61A2, SERPINB3, SETBP1, SFN, SKAP1, SLC22A5, SLC4A4, SLC5A2, SPARCL1, SPSB3, SYT5, TAPT1, TFAP4, THBS1, TNPO2, TRGV5, UPP1, VASH1, ZDHHC8BP, ZNF444

Decreased expression (99):
SMR3A POTEKP PRY ZNF747 BGLAP ATAT1 SLC7A11 TAF13 N4BP2L2-IT2 PLCB3 SLC16A6 FGL1 GNG3 SLC7A5 PPCS IQSEC2 TMEM120B CRY2 KRT8P12 EDAR ABHD18 BATF3 STXBP5L H3C8 HCN4
CYP2B7P CDR2L KLRG1 GPRIN2 RAB3A GJA9 ZSCAN18 STARD13 SIRT2 DDN HTRA1 STK16 CTH SPATA20 TNFRSF10D HOXA1 CHAC1 TRAF1 PRKCE LRRC20 LAMB3 CHRNB2 CCDC121 TUBB2A HDAC11
PPP1R3C RWDD2A CAPN15 GPATCH3 PSAT1 MACO1 WDR25 AICDA ZNF177 EEF2KMT HEMK2 USB1 KIAA0319L PRELID3A ZNF76 SOX21 NPIPB3 FCHO1 ACP3 ZBTB25 MVP BCAS3 ADGRG2 COX6A2 PFN2
FSTL3 GSDME MOB3B NPFFR1 ZNF696 VPS33A BBC3 CCZ1B HPSE PARP16 GAA HOXC8 ZNF862 CTSG ABCA7 TAS2R1 ZNF345 CDO1 CCL21 SNX29P2 SPINT1 PREX2 CCDC69 SMYD5
